Organism: Homo sapiens
Source: Harmonizome dataset NIBR DRUG-seq U2OS MoA Box Gene Expression Profiles
Set type: drug perturbation
Association: gene-drug perturbation associations by differential expression of gene following drug perturbation
Measurement: gene expression by RNA-seq

Increased expression (7):
- RPS14 (ribosomal protein S14)
- RPS18 (ribosomal protein S18)
- MYL2 (myosin light chain 2)
- RPL18A (ribosomal protein L18a)
- GNG5 (G protein subunit gamma 5)
- EIF5AL1 (eukaryotic translation initiation factor 5A like 1)
- LGALS1 (galectin 1)

Decreased expression (10):
ARHGAP10, B2M, TRMU, ZNF251, RNF141, ZNF689, PRNP, GXYLT2, ATXN7L3B, WEE1

Set: AD-91-LE02_0.01uM
Dose=0.01uM, Felbamate, GABA(A) Receptor Modulators targeting GRIN2A, GRIN2B, GRIN3A (Novartis, 3331)
Link: https://pubchem.ncbi.nlm.nih.gov/compound/3331
